Organism: Homo sapiens
Source: Enrichr library LINCS L1000 Chem Pert
Set type: genes differentially expressed after treatment with a drug or compound
Resource: https://clue.io/

Up-regulated or higher (76):
- ADAMTS8 (ADAM metallopeptidase with thrombospondin type 1 motif 8)
- ADCY9 (adenylate cyclase 9)
- AOX1 (aldehyde oxidase 1)
- APMAP (adipocyte plasma membrane associated protein)
- APOOL (apolipoprotein O like)
- ARHGEF12 (Rho guanine nucleotide exchange factor 12)
- ATF1 (activating transcription factor 1)
- BRD3OS (BRD3 opposite strand)
- BTF3P11 (basic transcription factor 3 pseudogene 11)
- CDC14B (cell division cycle 14B)
- CRYGB (crystallin gamma B)
- CTNNAL1 (catenin alpha like 1)
- CYP2E1 (cytochrome P450 family 2 subfamily E member 1)
- DBI (diazepam binding inhibitor, acyl-CoA binding protein)
- DDX4 (DEAD-box helicase 4)
- DNAJB4 (DnaJ heat shock protein family (Hsp40) member B4)
- ELOVL6 (ELOVL fatty acid elongase 6)
- ENPP1 (ectonucleotide pyrophosphatase/phosphodiesterase 1)
- ETS1 (ETS proto-oncogene 1, transcription factor)
- FASTKD5 (FASTK mitochondrial RNA regulator 5)
- FBXO21 (F-box protein 21)
- FBXO9 (F-box protein 9)
- GAPDH (glyceraldehyde-3-phosphate dehydrogenase)
- GATA1 (GATA binding protein 1)
- GPD2 (glycerol-3-phosphate dehydrogenase 2)
- HLA-DRA (major histocompatibility complex, class II, DR alpha)
- HNRNPH3 (heterogeneous nuclear ribonucleoprotein H3)
- HUNK (hormonally up-regulated Neu-associated kinase)
- IDUA (alpha-L-iduronidase)
- IGF1R (insulin like growth factor 1 receptor)
- IGHMBP2 (immunoglobulin mu DNA binding protein 2)
- ITGA2B (integrin subunit alpha 2b)
- ITGA4 (integrin subunit alpha 4)
- ITGB1BP1 (integrin subunit beta 1 binding protein 1)
- ITSN1 (intersectin 1)
- KATNA1 (katanin catalytic subunit A1)
- KAZN (kazrin, periplakin interacting protein)
- KCNJ12 (potassium inwardly rectifying channel subfamily J member 12)
- KCNQ1 (potassium voltage-gated channel subfamily Q member 1)
- KDM4A (lysine demethylase 4A)
- KIF18B (kinesin family member 18B)
- KRT31 (keratin 31)
- LRP3 (LDL receptor related protein 3)
- LSM14A (LSM14A mRNA processing body assembly factor)
- MARS1 (methionyl-tRNA synthetase 1)
- MLEC (malectin)
- MPZL1 (myelin protein zero like 1)
- NPM1 (nucleophosmin 1)
- NPRL3 (NPR3 like, GATOR1 complex subunit)
- NR4A2 (nuclear receptor subfamily 4 group A member 2)
- NRG1 (neuregulin 1)
- OR10J1 (olfactory receptor family 10 subfamily J member 1)
- PATJ (PATJ crumbs cell polarity complex component)
- PCNA (proliferating cell nuclear antigen)
- PGAM1 (phosphoglycerate mutase 1)
- PHKA1 (phosphorylase kinase regulatory subunit alpha 1)
- PPP1CC (protein phosphatase 1 catalytic subunit gamma)
- PPP1R7 (protein phosphatase 1 regulatory subunit 7)
- PPP3R1 (protein phosphatase 3 regulatory subunit B, alpha)
- PRPF4 (pre-mRNA splicing tri-snRNP complex factor PRPF4)
- PRR14 (proline rich 14)
- PTMA (prothymosin alpha)
- RPAIN (RPA interacting protein)
- SMC3 (structural maintenance of chromosomes 3)
- SMPD1 (sphingomyelin phosphodiesterase 1)
- SOS2 (SOS Ras/Rho guanine nucleotide exchange factor 2)
- SPDL1 (spindle apparatus coiled-coil protein 1)
- TAF4 (TATA-box binding protein associated factor 4)
- TAPBPL (TAP binding protein like)
- TIMP3 (TIMP metallopeptidase inhibitor 3)
- TJAP1 (tight junction associated protein 1)
- TMEM230 (transmembrane protein 230)
- TOX4 (TOX high mobility group box family member 4)
- USP15 (ubiquitin specific peptidase 15)
- WSB1 (WD repeat and SOCS box containing 1)
- ZNF10 (zinc finger protein 10)

Down-regulated or lower (54):
ADCY2, AGXT, AMPD1, AMPD2, AP1S1, AP1S2, ARPC4, ARRB2, ASAP3, AURKA, B4GALT7, BCL7A, BTRC, CACNB1, CD7, CEP85, CHD7, CIB2, COL19A1, COL4A1, CORIN, CPS1, CPS1-IT1, CSH1, CSNK1G1,
CSPG4, DAG1, DHRS2, DNAL4, DOK4, DOT1L, EDNRB, EHD1, EPB41L2, FAM120A, FXR1, GP2, GPATCH8, HADHB, HCG4, HCG4B, HTRA2, HTT, ILK, LOC1720, PIK3C2B, PPIG, PRB1, PSMB1, PUM2,
RAI14, SKIC2, SLC14A2, SPX

Set: CPC002 HA1E 24H-skf 89976a hydrochloride-10.0
